Silenced gene: HECA
Species: Homo sapiens
Database: CM4AI KOLF21J CRISPRi Gene Perturbation Atlas, Harmonizome

Up-regulated genes (285):
GABRA2, ACADL, TRADD, ELAVL4, DRICH1, MTNAP1, SLC37A3, TSGA10IP, TBXA2R, MORN5, NMNAT1, CHCHD5, APOBEC3B, TNFRSF19, SLC25A24, HID1, FXYD3, RUNDC3A, MS4A13, CDH26, S100Z, NPFFR1, SUN3, EGR1, F5,
F3, ZNF491, CRB3, FPR1, ACAP3, LEP, MFAP5, CCDC198, PHF20, HLA-DRA, KLHDC1, C7orf78, CITED1, KIF19, GRK5, PGAM2, ABCC2, ADH5, IGFL2, LYG2, BAK1, SLC24A4, SLC38A8, SMIM1, PABPN1,
GUCY2F, CHADL, GSTT2, AHRR, PFAS, CFAP52, NHLH2, LHX6, GJB5, AMBP, GUCA1A, SMIM17, ROBO4, PRRT1B, LRRC8E, SCRT2, GPR75, FAM181B, NHLH1, KHDC3L, WDR41, ANKRD44, GPR18, ATP6V0E1, IDO1,
OTX1, BCAS1, RNF223, GLT6D1, ARHGEF25, BMP3, C5orf63, PROX2, MIA, GOT2, IAPP, GOLGA8A, TNFRSF13C, MMP23B, CFAP299, CFAP65, PNPLA2, EVI2B, EBF4, SCN7A, FER1L6, NKPD1, CMKLR1, PLD6, SOST,
ZBTB7B, RPRML, LMO1, TMEM225B, ZNF251, C18orf54, HCLS1, SIVA1, EFNB1, SULT1C2, DCTPP1, ANGPTL6, CD68, OR56A5, CPED1, IP6K3, ZFP91, COX4I2, KLK15, CD82, GSG1, AGER, IL32, DZIP3, GRAP,
GOLGA8H, PLEKHM1, RAB40A, DIP2A, BTN3A3, SMIM41, TNNI3K, NIPSNAP3A, MEIS1, TRPC7, NOXO1, PNLIPRP1, AZU1, F13A1, KCNJ3, SYT10, TERF2, SULT1C4, MMP28, OR3A2, AQP1, COL15A1, TDO2, MMD2, GPR12,
TREH, PCDHA5, OR52E5, ZNF578, AKAP3, ABCC3, BEND7, C5orf52, ELF4, RSPO3, SYTL5, SPINT4, SLC25A35, CIMIP5, YBX3, YARS1, ANKRD61, GADL1, UQCC1, EXOC4, PSD2, C11orf16, CEL, ZNF774, ACHE,
GAB2, LTB, SIX1, INHBA, PAX7, KCNK17, PMP22, IRX5, PCSK1, ACTA2, ARHGEF15, UPK3BL2, SCIMP, TNFSF4, WDR64, PRR15, PRAM1, GPM6B, C8orf48, B3GNT4, TBX3, HKDC1, SLC13A5, ICAM1, SLX1A,
FBP1, TGM2, TSNAXIP1, TNFRSF1B, GDF9, CSTL1, MEIOSIN, SERF1A, SMPD3, OR10H5, BTNL8, TCAP, ZNF484, MLIP, RARB, OR2B6, PDZRN4, RGPD3, MARCHF1, MINAR2, DPAGT1, PCDHGB5, CD2AP, SLITRK4, SLC27A1,
ZNF441, EMCN, BRINP2, PRSS35, KAT2B, TNFRSF6B, CDKL2, C18orf63, TWIST2, RBFOX1, H4C4, PWWP2B, CDC23, CEACAM19, LOC122539214, TMX1, ARFIP2, AQP4, OR1R1, MSANTD5, KCNE2, LMO2, CD53, TAPBPL, P2RY11,
PAPSS2, SLC39A4, ARSI, TMEM272, C6orf163, ANKRD34A, ZNF850, PDE10A, BIN2, IRX4, NUTM2G, ZNF365, DDX54, BNC1, TINCR, AIF1, SERINC5, ARHGEF12, OSBPL5, MORN3, PUS7L, ZSCAN12, DCLK3, FAM131C, LRRC31,
KLHL1, TMEM86A, PMIS2, FNDC3B, PCDHAC2, MYO16, PIGN, SYNPO2L, CHRNA2, GALNT9
